# GSE144443 5 V 3 NICOTINAMIDE MOUSE

Organism: Mus musculus
Source: Enrichr library RummaGEO DrugPerturbations 2025
Set type: genes differentially expressed after treatment with a drug or compound
Resource: https://rummageo.com/

Up-regulated or higher (118):
Abcb1b, Adam23, Adamtsl2, Adcy7, Alcam, Amot, Anxa2, Anxa3, Arhgap27, Arhgap44, Arhgef2, Arpc1b, Asprv1, Atp11a, C6, C8a, Ca13, Capg, Ccdc120, Ccdc149, Cdh6, Cftr, Chst11, Clcf1, Col1a1,
Col5a2, Coro1a, Cyb561, Ddr1, Dyrk3, Eda2r, Egflam, Elmo1, Emp1, Emp3, Evpl, Fam110d, Fbn1, Fgd3, Fgfr1, Glis2, Ifngr1, Ift122, Inpp5d, Iqgap1, Itgae, Itih5, Jak3, Jam2, Jpt1,
Kcne3, Kif26b, Kifc3, Klc3, Krt8, Lamc2, Lrg1, Lrrc9, Lyl1, Map3k14, Marchf9, Marveld2, Mex3a, Mmp15, Msrb3, Mturn, Mvb12b, Myof, Neurl1a, Nhs, Notch3, Nox4, Ntrk2, Orai2, Pde1b,
Pkhd1, Pak1, Pld4, Plpp2, Plxnb1, Pou6f1, Mbp, Pros1, Psma4, Pygb, Rab31, Ralgds, Rnf208, Samd4, Scamp5, Scara3, Sema3f, Sestd1, Spp1, Shroom3, Sik1, Slc10a2, Slc16a3, Slc41a3, Slc5a1,
Slc6a8, Smtnl2, Steap2, Stmn1, Tes, Tifa, Tmbim1, Tmem45a, Tmem86a, Tnrc18, Tpo, Trps1, Ttc39a, Tuft1, Uap1l1, Ubxn10, Unc13b, Vim

Down-regulated or lower (69):
- Ormdl3 (ORM1-like 3 (S. cerevisiae))
- Pank1 (pantothenate kinase 1)
- Rab9 (RAB9, member RAS oncogene family)
- Ahcyl1 (S-adenosylhomocysteine hydrolase-like 1)
- Acaa1a (acetyl-Coenzyme A acyltransferase 1A)
- Dcun1d1 (defective in cullin neddylation 1 domain containing 1)
- Plpp3 (phospholipid phosphatase 3)
- Cnst (consortin, connexin sorting protein)
- Igsf21 (immunoglobulin superfamily, member 21)
- Bpnt1 (3'(2'), 5'-bisphosphate nucleotidase 1)
- Ei24 (etoposide induced 2.4 mRNA)
- Ptprt (protein tyrosine phosphatase receptor type T)
- Aldh2 (aldehyde dehydrogenase 2, mitochondrial)
- Tymp (thymidine phosphorylase)
- Elmod3 (ELMO/CED-12 domain containing 3)
- Akr1d1 (aldo-keto reductase family 1, member D1)
- Kyat3 (kynurenine aminotransferase 3)
- Ehd3 (EH-domain containing 3)
- Vnn1 (vanin 1)
- Chic1 (cysteine-rich hydrophobic domain 1)
- Hhip (Hedgehog-interacting protein)
- A1cf (APOBEC1 complementation factor)
- Taf7 (TATA-box binding protein associated factor 7)
- Nceh1 (neutral cholesterol ester hydrolase 1)
- Cited2 (Cbp/p300-interacting transactivator, with Glu/Asp-rich carboxy-terminal domain, 2)
- Bmp10 (bone morphogenetic protein 10)
- Cerkl (ceramide kinase-like)
- Apoa2 (apolipoprotein A-II)
- Dnah11 (dynein, axonemal, heavy chain 11)
- Haao (3-hydroxyanthranilate 3,4-dioxygenase)
- Bco1 (beta-carotene oxygenase 1)
- St3gal5 (ST3 beta-galactoside alpha-2,3-sialyltransferase 5)
- Vipr1 (vasoactive intestinal peptide receptor 1)
- Dnmbp (dynamin binding protein)
- Pdp2 (pyruvate dehydrogenase phosphatase catalytic subunit 2)
- Rfk (riboflavin kinase)
- Slc29a1 (solute carrier family 29 (nucleoside transporters), member 1)
- Ecm1 (extracellular matrix protein 1)
- Dld (dihydrolipoamide dehydrogenase)
- Foxp2 (forkhead box P2)
- Slc10a1 (solute carrier family 10 (sodium/bile acid cotransporter family), member 1)
- Or51f1 (olfactory receptor family 51 subfamily F member 1)
- Pitpnb (phosphatidylinositol transfer protein, beta)
- D630045J12Rik (RIKEN cDNA D630045J12 gene)
- Etfrf1 (electron transfer flavoprotein regulatory factor 1)
- Pou2af2 (POU domain, class 2, associating factor 2)
- Rida (reactive intermediate imine deaminase A homolog)
- Rab30 (RAB30, member RAS oncogene family)
- Mip (major intrinsic protein of lens fiber)
- Pex11a (peroxisomal biogenesis factor 11 alpha)
- Reln (reelin)
- Angptl4 (angiopoietin-like 4)
- Glrx (glutaredoxin)
- Pecr (peroxisomal trans-2-enoyl-CoA reductase)
- Pcnp (PEST proteolytic signal containing nuclear protein)
- Sdha (succinate dehydrogenase complex, subunit A, flavoprotein (Fp))
- Aqp4 (aquaporin 4)
- Usf3 (upstream transcription factor family member 3)
- Idh3b (isocitrate dehydrogenase 3 (NAD+) beta)
- Ca3 (carbonic anhydrase 3)
- Sdc2 (syndecan 2)
- Gabpa (GA repeat binding protein, alpha)
- Abcd3 (ATP-binding cassette, sub-family D member 3)
- Trim24 (tripartite motif-containing 24)
- Gfod2 (glucose-fructose oxidoreductase domain containing 2)
- Pdcd4 (programmed cell death 4)
- Cox6c (cytochrome c oxidase subunit 6C)
- Lrit1 (leucine-rich repeat, immunoglobulin-like and transmembrane domains 1)
- Pctp (phosphatidylcholine transfer protein)

Study: GSE144443
